# CSNK1A1

Organism: Homo sapiens
Source: Harmonizome dataset LINCS L1000 CMAP CRISPR Knockout Consensus Signatures
Set type: gene perturbation
Association: gene-gene associations by differential expression of gene A following perturbation of gene B
Measurement: gene expression by L1000 assay

casein kinase 1, alpha 1.  (NCBI Entrez Gene Database, 1452)

Increased expression (250):
RPS4Y1 CADM1 GULP1 KDM5D CHKB SC5D ATF3 ANXA3 ASS1 IDE CITED2 GNAS NR4A2 SPRY1 GUCY1A1 PIEZO2 CPE COBLL1 FZD5 NVL ERBB3 AUTS2 MAF LY75 CXCL10
COCH PROM1 CASP10 CYFIP2 ARG2 ID1 SLC26A2 ACKR3 NINL FOLR1 PAN2 NHS CDKN2C SELENOP CLEC2B JUND NQO2 IRS2 ANOS1 EIF1AY AGL ARNT2 BMP2 CYBRD1 PLAAT3
BAZ2B TMSB15A GABRE NRCAM SLIT2 PGGHG CTDSP2 ACOT13 SYNPO CLIC5 CST1 GATAD1 ADIRF PBX3 COLEC12 NUDT4 RHOF NEFM GALC CD40 TRIB3 DMTF1 TUBB2B BCAS3 CLC
ZBTB10 RAB13 HSD17B4 ZFP36L1 LAPTM4B GNAI1 NEDD9 FOXO1 ANK2 FKBP4 CDA PHACTR2 PPT2 PHF1 CREB1 ANXA4 PFDN4 CYP4B1 CXCL9 TFDP2 L1CAM MYO1D KCNK5 PRSS8 INHBB
C21orf91 EPS8 SEMA3C FRS2 SLC5A6 PKD1P1 CD55 DENND1B CEACAM8 BEX3 ADGRF5 KRABD4 PER1 MDM2 CTSA DDAH2 SERINC5 PI4KA RNF38 TGFB1 EGR2 EML1 SORBS3 BIK PPP3CA
ABHD4 PTGER3 ACSF2 UCHL1 H1-2 DLX2 PLPP1 PPIG HACD1 PELI2 STON1 BPI SLC18A1 FOXF1 FAM13A TFPI2 TESK1 ASNS TBC1D16 UCP2 CNIH4 COL4A3 OLFM4 CCNI ZNF331
ZNF211 CD2AP SLC25A46 RPS6KB1 BANK1 ADARB1 WLS DNMT3B CEP68 DGAT1 FBXO21 FGFR2 HOXB7 ATP9A SESN1 MID1 NPY CD36 CXCL13 PDK3 GSTM3 IARS2 UCKL1 AFF1 PENK
SIDT2 ABCC5 LAMA5 CBS DPYSL3 ITPK1 NDUFB1 CDH17 IFT57 SOCS1 PDE9A IL6ST BPHL PLVAP NR2F6 IVNS1ABP RGL2 NELFE DEFA4 GPATCH8 RGS5 CCDC6 EHMT2 MN1 CRIP1
PTP4A3 PER3 COL18A1 TARP WWC2 SMYD3 PELO LAMP3 PCP4 MEIS2 SPATA20 GTF2IRD1 ZNF43 PDE2A PGAP6 DDX3Y PACS2 CFDP1 ALDH2 COX7C ARMCX1 BCAT2 ADGRA3 KLF9 SLC2A3
HLA-DMB TDP2 MCOLN3 NDUFB4 LGR4 MATN2 BLTP2 TENM3 OFD1 SLC12A7 ACTMAP NTS GCH1 SERPINI1 NEU1 MTARC1 HMGCS1 SLC7A8 DOCK9 HOOK2 RAB17 POMZP3 SKIC8 BRD4 KCNK3

Decreased expression (250):
KRT14, KRT5, XIC, KRT6A, E2F2, KRT15, SERPINB5, S100A7, S100A8, S100A2, SFN, MYBPC1, KRT17, IKBKE, THBS1, AQP3, SERPINA3, SPRR1B, PI3, DSG3, SERPINB2, SCGB2A2, SPRR3, CXCL8, CD59,
IL1RN, CSTA, PHLDA1, STK10, F3, KRT23, S100A9, KRT13, KRT6B, IL1A, ATF5, GABRP, S100A14, LY6D, MB, EIF5A, DIPK1A, KRT16, CX3CR1, IKZF1, FXYD3, OXA1L, KRT7, TPM2, COPS7A,
INHBA, SERPINF1, SPRR1A, MYL1, TFF3, HOPX, CAB39, CLCA2, TNNI2, CDC25B, ELK3, RHCG, KLK10, CREB3L1, TM4SF1, GLTP, FGFBP1, TSPAN5, PTN, PIP, MYH2, GNLY, ARHGDIB, MUC5B, WNT5A,
F12, IL1B, APOC2, IGFBP6, TXNDC9, CXCL5, PITX1, MYL2, MNAT1, LGR5, EMP1, NR2F1, CKM, HS3ST1, SPINK5, SPRR2B, FABP7, ARID4A, PKP1, PLIN3, PITX3, PDE4DIP, DDX21, ALDH1A3, LGALS1,
LOXL1, GPX1, ACTA1, MYD88, DIO2, SDC1, PLAU, CASP2, TACSTD2, SUB1, KLHL41, LYPD3, PPP1R3C, PRR16, TMED3, CRCT1, NTRK2, SERPINE2, ANXA1, TPM3, TRIM16, AGT, TTN, ENO3, RAB11A,
CXCL1, GRIA2, CSRP3, TMEM45A, SRSF1, USP7, CEACAM5, XPO7, PEG3, GPRC5A, CHST1, TCAP, IFITM2, FST, KLK6, SLN, SERPINA6, SMAD3, ANP32A, NKG7, CCL20, TSLIG3A, AKAP8L, SCEL, RBM3,
CCND2, LTBP1, KRT81, TLR4, S100P, DHRS1, NIP7, VOPP1, ZNF185, APOD, RIN2, SLC6A1, SPP1, TAF15, ACAA1, SAA4, PLAUR, PRF1, SH2B2, MT1E, MYOT, NPAS2, GLCE, CCR1, PBK,
PPIF, IFI16, ATP6V1B2, PXDN, NDN, CXCL6, CXCL2, LIPG, ZNF22, POPDC3, ENTPD3, CEL, SERPINB3, FERMT1, AQP9, ST3GAL1, ABHD6, AP1S2, ENC1, MMP1, SRGN, NNMT, NDRG2, AXL, TGM3,
COL6A3, KLK12, TNNT3, TNC, SERPIND1, UGT2B4, POLE2, PRC1, GAS1, MYOZ2, CDC42SE1, SLCO1B3, CASP1, CLPX, CRK, ADGRE1, TP63, ENAH, FCGR3B, RNPS1, KRAS, BMAL2, PTPRN2, DPP8, TSPAN4,
ANXA2P2, AMMECR1, ATP2A1, TCTA, FAM216A, LAMP5, PSME4, IDH2, MAPK13, CD84, UBE2G2, KLK13, GLIPR1, TMEM40, NCAN, IFITM3, PPP1CA, G0S2, SERHL2, TSEN2, VPS35, ISG20, RPP14, BMI1, AFG2B

Link: https://ncbi.nlm.nih.gov/gene/1452
